Gene set: cerebral palsy DOID-1969 human GSE31243 sample 877
Species: Homo sapiens
Database: Enrichr library Disease Perturbations from GEO
Study: GSE31243
Set type: genes differentially expressed in disease samples or models against controls
Resource: http://www.ncbi.nlm.nih.gov/geo/

Up-regulated or higher (291):
RPS26, ACTG1, HEBP2, RPL3, MYOM1, CCN1, RPS20, FABP3, RPL41, CHCHD2, DPYSL3, ECH1, FEZ2, ATP5MC2, YWHAQ, ENAH, RPL18AP3, HSPA5, HMGN3, RPS3A, COL15A1, TOMM6, MGST3, RPS16, UBA52,
SEPTIN2, ATF4, PMP22, SVIL, C1S, SNRPD3, USP13, COL1A1, MYOT, FABP5, PSME1, RRAD, RCAN1, FTH1, ANXA2, COX7A2, HMGN2, FN1, RPS17, PPA2, IDI1, ACTB, FBN1, HSPB2, RPL35,
MGP, RPL5, DLK1, DCN, MYOZ2, ACTN2, CAPN3, HSPB7, H3-3B, RPL29, ACSL1, FABP4, CLEC3B, RPS21, OPTN, KARS1, MFAP5, IL32, RPS23, B2M, LMCD1, PINK1, RPL17, HNRNPA2B1, NSA2,
MMADHC, CTNNAL1, EEF1A1, DYNLT1, RPS7, NEB, PABPC4, NFIL3, CD63, HNRNPA1, PHB2, PTP4A3, PDLIM1, COL1A2, SPARCL1, MIR22HG, NDUFA10, ACADVL, FSTL1, BAG3, IFRD1, MRPL33, BZW2, RPS4X, HACD1,
ODC1, GPD1L, LUM, BNIP3, CILP, FAM114A1, MYOM2, ACKR3, ANK1, DOK5, TRMT5, CHKB-CPT1B, NPR3, NFE2L1, NNMT, CSTB, MYO18A, GSTO1, TMEM70, ITM2A, PALLD, MXRA7, HBB, CASQ2, RPS12,
RPL32, RPL39, HSPB8, ESYT1, TMT1A, TRIB1, HADH, SRPK3, ZDHHC11, RPL18, SET, HERC1, TUFM, MORF4L1, CFL1, A2M, HSDL2, PYGM, PTTG1IP, DYNLL1, LPL, COL4A1, SCHIP1, CAB39, RYR1,
NMRK2, TXNL1, POLR1D, RPL24, MXRA5, RBX1, TPM3, CSDE1, BAG6, NACA, PRPF8, ANKRD2, TUBA1A, DNAJB4, GYG1, PSMD7, RPL34, ACTC1, SPCS1, HNRNPA1P10, FLNC, MEST, TMSB10, CSRP3, CST3,
RYR3, ATF3, DARS1, TMA7, MYL11, HBEGF, CACNA1S, LDHB, ANXA5, PCNT, TOMM7, SNRPD2, RPL36, BTF3, SDCBP, EEF1B2, ADSL, RPS18, COL6A3, MMP2, C3, TBCA, RPL30, MYC, RPS5,
FTL, EIF3K, CREG1, SLC19A2, TUBA1B, RPL37, KLF10, NT5C2, ALDH9A1, NOP53, RBM39, GTF3A, PDLIM3, CRYAB, COL3A1, ALPK3, JUND, HSPA1A, NBPF15, RPL10A, ACTN3, PPA1, PNRC1, PRDX4, CYB5R1,
ATP1A2, CFD, ANXA1, PPP1R1A, RND3, RPS19, FHL2, NGRN, GSN, SMPX, HADHB, TAF7, RPS4Y1, DBNDD2, IFITM3, ZNF423, PPP2CA, GPX3, S100A10, GABARAP, RTRAF, RPL7A, ARMCX1, IFITM1, RPL36A,
HSPB3, COL21A1, CYB5R3, SPARC, NDUFS4, FIS1, RPLP0, H3P6, RPS27A, RPS13, EEF1A1P9, MYL6, LAPTM4B, TPM2, SDC4, JAK1, VIM, RPS24, HBA1, PAIP2B, APOBEC2, RPSA, ZNF106, COL4A2, RPS27,
TTN, TFRC, RETREG1, RPL21, GPNMB, DDX5, MYBPC1, GNG5, DES, PKIG, MYL12B, IGFBP7, MYL6B, HSPB1, CASQ1, HLA-DRB1

Down-regulated or lower (309):
ACADM, ACAT1, ACTA1, ACYP2, AGL, AK1, AKTIP, ALDOA, AMPD1, ANK3, ANXA6, APIP, APOD, ARL6IP5, ART3, ASB8, ASNSD1, ATP1B1, ATP2A1, ATP5F1A, ATP5F1B, ATP5F1E, ATP5MC3, ATP5MJ, ATP5PF,
ATP6V1G1, AURKAIP1, BANF1, CALM1, CAP2, CAPRIN1, CAPZA2, CAPZB, CCDC69, CD59, CDKN1B, CEBPB, CHCHD3, CISD1, CKMT2, CNBP, COPS5, COQ8A, COQ9, COX17, COX5B, COX6C, COX7A1, COX7B, COX7C,
COXFA4, CS, CUTC, CYC1, CYCS, DCAF6, DDX3X, DEK, DEXI, DLST, DNAJC7, DUSP13B, ECI2, EEF1G, EEF2, EIF2S3, EIF3CL, EIF3E, EIF4A2, EIF4B, EIF4G1, EIF4H, ENO3, ERH, FBP2,
FBXO3, FBXO40, FDFT1, FHL1, FHL3, FKBP5, FMO2, FOXO3, FTH1P5, FXR1, FYCO1, G0S2, GAMT, GAPDH, GATM, GDE1, GHITM, GLRX, GLUL, GOT1, GOT2, GPD1, GTF2IP1, GYPC, H1-0,
H1-2, H4C3, HDDC2, HERPUD1, HMGB1, HOMER1, HOXA10, HOXC6, HSP90AB1, HSPA2, HSPA8, IARS1, IDH2, IGFBP5, IMP3, IMPA2, IRS1, ISCU, ITM2B, JUN, KAT2B, KBTBD2, KCMF1, KCNS3, KLF9,
KLHL41, KPNA3, KTN1, LDAF1, LDB3, LDHA, LPIN1, LYPLA1, MAFB, MAOA, MAPK6, MCL1, MDH1, MDH2, MKNK2, MLEC, MLF1, MORF4, MRPL24, MRPL34, MRPS15, MRTFB, MT1HL1, MT1X, MTHFD2,
MYBPC2, MYH1, MYH6, MYL1, MYL2, NAA50, NACA4P, NDRG2, NDUFA13, NDUFA5, NDUFA6, NDUFA8, NDUFB1, NDUFB4, NDUFC1, NDUFC2, NDUFS1, NDUFS2, NDUFS6, NDUFS8, NDUFV2, NEDD4, NEDD8, NEK7, NR1D2,
NRIP1, NUCKS1, OAT, OAZ1, OAZ2, OGDH, OSBPL1A, OXR1, PCYOX1, PDAP1, PDHB, PDHX, PDP1, PDZRN3, PFKFB3, PFKM, PGAM2, PGK1, PGM1, PHKB, PHKG1, PHTF2, PHYH, PITX2, PKIA,
PKM, PLN, POLR2J, POPDC3, PPP1CC, PPP1R3A, PPP1R3C, PRDX1, PRKAG1, PRMT1, PRPS1, PRSS23, PSMA4, PSMA7, PSMB6, PSMC3, PSMD3, PTGES3, PTP4A2, RAB5IF, RACK1, RAD23A, RAD23B, RGS5, RHOB,
RHOBTB1, RNF11, RORA, RPL13A, RPL13AP6, RPL3L, RPL6, RPL8, RPL9, RPS15A, RPS2, RPS25, RPS3, RRAGD, RTN2, RTN4, SCAF11, SDHAP1, SDHC, SDHD, SEC31B, SELENOP, SELENOW, SERBP1, SERINC1,
SGCB, SH3BGR, SIX1, SLC25A11, SLC25A12, SLIRP, SLN, SRP9, STARD7, SUCLA2, SUCLG1, SYNE2, SYNPO2L, TCAP, TEAD1, TMED2, TMEM230, TMEM59, TMSB4X, TNKS2, TNNI1, TNNI2, TNNT1, TNNT3, TNPO1,
TPI1, TPRKB, TSC22D3, TSPAN3, TSPAN8, TSPYL1, TXNIP, U2AF1, UBC, UBE2D1, UBE2E3, UBE2G1, UCP3, UQCR10, UQCR11, UQCRB, UQCRC1, UQCRFS1, UQCRH, UQCRQ, USO1, USP2, UTP11, VAPA, VBP1,
VDAC2, VDAC3, WWP1, XIST, ZBTB16, ZBTB18, ZC3H11A, ZFAND3, ZNF91
